Sinomenine_HS-578T
Homo sapiens, Harmonizome dataset Tahoe Therapeutics Tahoe 100M Perturbation Atlas

Sinomenine perturbation in HS-578T cell line (Tahoe Therapeutics)

Set type: drug perturbation
Association: gene-drug perturbation associations by differential expression of gene following drug perturbation
Measurement: gene expression by RNA-seq

Increased expression (100):
COL6A3, CDH13, TRIO, FNDC3B, GBE1, HSPA5, HIPK2, HSP90B1, CADM1, ERRFI1, HIVEP2, NAV2, KCNMA1, AHNAK, SPOCK1, PLOD2, LPP, ZSWIM6, MACF1, UBR5, EGFR, PTK2, ASAP1, AGAP1, PRELID2,
FBN1, HMGA2, MAP4, ANKRD11, EFNA5, HDAC9, JARID2, GOLGB1, BNIP3L, ATXN1, FMNL2, ZBTB38, FNIP1, ZFAND3, PDIA5, ASPH, MYH9, PICALM, DST, RERE, PPP6R3, UBE2E2, MED13L, IMMP2L, PTPRG,
IL6ST, SMYD3, SP100, FBXL7, LAMC1, SQSTM1, NEDD4L, COL5A1, INTS6, EPS8, EXOC4, EXT1, NAV1, MAP4K4, PTPRM, SLC7A2, PSD3, MAGI2, ANKHD1, NALF1, COL7A1, EIF4G3, APP, JAK1, GNB1,
DOCK5, UTRN, DNAJC3, SOD2, SLC5A3, CAMTA1, PLEC, CCNY, LHFPL2, SAMD4A, FER, PPP1R15A, CDK13, MKLN1, SPDYA, CTBP2, OGA, ZEB1, SPTBN1, ZCCHC7, RBFOX2, MYCBP2, NSMCE2, AGO2, CUX1

Decreased expression (100):
IGFBP3, GAPDH, VIM, SPARC, MT2A, SERPINE1, TMSB10, FN1, COL1A1, NDRG1, COL1A2, CD44, FTL, PABPC1, TIMP3, LGALS1, PTMA, B2M, S100A9, TGFBI, TPM4, RPS6, TM4SF1, MARCKS, TIMP1,
RPS8, RPL35A, HLA-B, STC1, EIF1, RPS19, PFN1, MT1X, EGR1, ACTG1, LDHA, LOC112694756, FTH1, CYB5R3, S100A6, RPL23, IFI6, TMEM158, RPL8, POTEF, VCAN, CALM1, ENO1, HMGA1, HLA-A,
P4HB, UQCRB, PHLDA1, MAP1B, EDIL3, IGFBP7, CALD1, ITGB1, RPL36, IER3, SH3BGRL3, SERPINE2, CALR, IFITM3, TPI1, IL6, RPL19, RPLP1, VEGFA, S100A10, RPL12, PLAUR, PKM, TAGLN2, RPL28,
POSTN, TAPBP, RPS11, RPL32, F3, RPL11, RPL30, BSG, PSMA7, DPYSL3, RPS13, EEF2, RPS3, TPM2, CXCL8, LMAN1, RPL7, LOX, RPLP2, RPS14, TUBB, AXL, INHBA, LOXL2, TFPI
